Organism: Homo sapiens
Source: Enrichr library LINCS L1000 Chem Pert Consensus Sigs
Set type: genes differentially expressed after treatment with a drug or compound
Resource: https://maayanlab.cloud/sigcom-lincs/#/Download

Up-regulated or higher (247):
OAS2 EPCAM CCNF RPL36 IL1RN CYP51A1 FANCI MX1 TUBA4A CFB MARCKS CXCL14 ALCAM MTUS1 ATP9A CASP2 HNRNPH1 SPARCL1 TJP2 BID ALDH1A3 GNA11 MLF2 PLS3 OXA1L
S100A11 MCUR1 KCNJ16 ZNF91 FASN IFI6 PAN2 S100A6 ZBTB38 SCML1 MYH11 CXCL8 SNX7 NEUROD1 MTCL1 ADGRL2 ASAP2 RGS5 PDLIM1 OSBPL10 S100A12 LSS CBR3 FSTL1 SPTAN1
BZW2 SORBS1 SCD GALNT6 NME4 CTSG CD74 NPIPA1 CXCL1 AKR1C2 DCXR TRIB2 SPTBN1 SERPINF1 CXCL5 S100A8 GYG1 MT2A GABRP TACSTD2 ELF5 BASP1 NFIB ODAM ACSL1
FHL1 AKR1C3 GINS2 ZNF512B PPL IFIT2 PILRB CRYAB SLC2A5 KAZN OASL PTPRK IFIT1 ZCCHC14 KRT17 PLEKHB1 MPDZ LSM5 PLAT MAMLD1 KRT23 PCOLCE2 SLC7A1 GNAS STK39
LYZ ALDH3B2 STATH DDAH1 CCL5 AK4 ACAT2 GLUD1 ZCCHC2 MXRA7 MYO5C SVIL ALDOC MDN1 CTPS1 MMP7 EFR3A GZMK CXCL2 GGCT GJA1 KRT18 NES SLC7A6 KRT5
S100A9 MSH2 GAS1 GOLGA8A MT1HL1 ACTA2 CPE STXBP2 HGD SFRP1 JPT2 NAV2 PLK2 G6PD KANK1 PRR4 ACD NAB1 SPRY2 APOD CENPT SMAD3 USP13 RHOBTB1 TARBP1
STC1 CALD1 CADPS2 PI3 MT1X PLK1 PROM1 TIMM22 PRTN3 MGP COQ8A ANXA3 CSRP1 TM4SF1 CEACAM6 PEBP1 PLOD2 OAS3 SLC6A14 TENT5A ACACA A2M LTF ALDH1A1 QDPR
GPD1L UNC13B DBI TUBB AP3S1 EML4 LPIN1 SAMD4A MYBPC1 ELK3 IFI44 DIPK1A KLK10 TMCC1 SLC19A2 SYNM PRG2 ECM1 GTF3A CBFB EMP2 RARRES1 PEG10 LGALS3BP SOX9
NSDHL BAMBI RBMS1 BEX1 COPS7A UBA7 IFI44L RGS4 TF TSPAN8 TNFAIP2 GLUD2 VWF TCN1 CST3 TRIP13 TECR SLC15A2 NSD2 SLC5A6 FABP7 SUPV3L1 KRT14 DEFB1 CFD
ARID4B TRIM29 RPL10 PLXNA1 GNAI1 DEPP1 AZGP1 GPX2 HMGCS1 NUP85 PPM1H GPX7 CCL20 ANXA4 SPRR3 AZU1 IDI1 ADAT1 PFN2 DKK1 ABLIM1 DEFA4

Down-regulated or lower (245):
ABCC4, ABCG1, ADA, ADIPOR1, ADORA2B, AHCYL2, AHSP, AIM2, ALAS2, ANKRA2, ANO3, APLP1, APOBEC3G, AQP8, ARPP21, ATF3, ATP6V1D, ATP6V1H, BAD, BCL10, BEX4, BLVRB, BPGM, BTG3, CA12,
CA2, CBFA2T3, CD1E, CD40, CD48, CD52, CD55, CD58, CD86, CDH6, CEACAM5, CHI3L2, CHL1, CHMP5, CHST1, CKB, CLCA1, CLDND1, CLEC2B, CLEC7A, CLIC5, CNIH4, COL11A1, COLEC12, CPM,
CPOX, CR2, CRIP1, CRYZL1, CTSA, CTSH, CYTIP, DCLK1, DCPH1, DEGS1, DLD, DNAJB9, DSE, DUSP10, E2F5, EAPP, ECI2, EEF1A2, EGR1, EGR3, EIF5A, ELOC, ELP5, EMX2, EPHB2,
EPHX2, ETFA, ETHE1, EXT1, FAM162A, FDX1, FLRT3, FOSB, FOXG1, FRG1, FUCA1, GAB2, GABRA2, GLRX, GPR183, GPR37, GPR88, HAL, HERPUD1, HEY1, HLA-DQA1, HLA-DQB1, HOXB2, HOXB6, HOXB7,
HOXD1, HP, HTR3A, IARS2, ID1, ID3, IGFBP2, IL15, IMPA1, ING2, ITM2A, ITM2C, JAM3, KCNN3, KLK8, KRCC1, LEF1, LPXN, LRRC31, MAGEA3, MAGEC2, MCUB, METRN, MMP9, MOB4,
MRPL15, MRPS2, MS4A12, MT3, MUC2, MYRF, NAMPT, NDN, NELL2, NID2, NLRP2, NPTX2, NRGN, NUDT6, NUSAP1, NVL, PAEP, PBXIP1, PCK1, PCP4, PCSK1, PCSK2, PDE9A, PER1, PEX2,
PHLDA2, PHYH, PLA2G2A, PLCL2, POU2AF1, PPP1R15A, PRDX2, PRKAR2B, PRKCB, PSAP, PTPN22, PTS, QKI, RAB38, RBM34, RBM38, RCBTB2, RETREG1, RGS2, RHOH, RIOK3, RNF139, RNH1, RSL24D1, RTCA,
RTN1, RXRA, SAMSN1, SATB2, SCAND1, SCD5, SCG2, SCNN1A, SDHD, SEC23A, SELENBP1, SELENOF, SELENOP, SELENOT, SERINC5, SERPINE2, SFTPB, SHMT2, SIK1, SIRT3, SLC25A38, SLC26A2, SLC26A3, SLC30A1, SLC30A5,
SLC38A6, SLC39A8, SLC4A1, SLC7A7, SLIT2, SMARCD3, SNAI2, SNAP25, SNCA, SNX13, SOX17, SPAG1, SPAG7, SPON1, SSBP2, SSX1, ST6GALNAC5, STAP1, STAR, TAL1, TCTN2, TFRC, TGFBI, TIMM17A, TM2D1,
TMED1, TMEM158, TMEM70, TNFRSF17, TNNT1, TOX, TPD52L1, TREM1, TRIB3, UBE2S, UGT2B17, VAMP5, VDR, VEGFA, WSB1, WT1, ZG16, ZNF226, ZNF277, ZNHIT1

Set: XE-991
